CPC015 HT29 6H-vorinostat-10.0
Homo sapiens, Enrichr library LINCS L1000 Chem Pert

Set type: genes differentially expressed after treatment with a drug or compound
Resource: https://clue.io/

Up-regulated or higher (183):
CASQ2, ALDH1B1, SDHAF3, ZNF586, ETV2, TRIM2, CUL4B, MPIG6B, HSPH1, AKAP10, ATF4, ITGB3, EPOR, KYAT3, VCAM1, ATXN2L, CEP85, STK10, AKR1C3, PPIG, CREBL2, ACADL, CCNA1, HMOX2, GGA1,
CELSR3, DLK2, AURKA, PPP1R14B, BTF3P11, PPP2R5D, DDX52, ARIH1, DHRS12, GALNT3, FBXO24, IKBKB, C10orf95, ACOX1, TAF9B, DDAH2, DGCR8, ELK1, PNLIPRP2, SLC14A2, DMWD, ACTN2, AGFG2, C1orf35, ASPH,
AOC3, ADAM20, AKR1C2, CCDC144A, CPN2, ALDH7A1, CFH, CCNA2, ZNF593, DSG2, BEST2, CDC20, PTPRF, PLXNA1, ATIC, MAP3K4, ALAS1, APBA1, CCND2, APOC4, DICER1, GALC, IGFBP1, VWA7, PLPBP,
GALR2, CAPN9, BIRC2, H2AX, BCL7C, FBXL14, FAM182B, KIAA0753, NOTCH1, PROS1, ABRAXAS2, ATF5, COL18A1, COL1A1, PKLR, GADD45A, DNAH3, FSHB, RPL18, GNAQ, NR2F6, HERC6, TAF7L, ADH5, KIT,
EIF3A, AKAP1, CDO1, ALOXE3, C11orf71, SLC35F6, GHR, DNASE1L3, RETREG2, ACTN1, CD3E, PMPCA, ANGPTL4, PTK2B, CAT, FYN, RFPL2, TJP1, MELK, LAMA3, PRCP, GNAI3, TIMELESS, CRH, XK,
ABR, ARTN, DCLK1, DAG1, ARHGAP11A, BMP10, CAPZB, BAX, ATP6V0A2, ANXA11, B9D2, PCDH1, ZNF451, GSK3A, ARHGAP28, MPC2, AR, CNNM3, ARL4C, APOE, CYP51A1, REX1BD, PLS1, DPM2, IRS1,
AIRIM, GABBR1, CCNL1, CEP72, COPZ2, BTG3, ATP6V0E1, DTX2, GULP1, P4HA2, GTF2H3, ISOC1, CA12, CUL4A, GNAI2, AVP, ASCC3, CRISP1, CACYBP, TEDC2, DMTN, DST, RARB, GK, EI24,
PIN1, ST3GAL6, HLA-F-AS1, AURKB, RAB3GAP2, CLDN15, CALM1, EMG1

Down-regulated or lower (103):
CYP2A7P1, NRAS, GAA, HRC, SMNDC1, HILPDA, GZMB, TMCO1, TRIO, ASGR1, PCM1, BFSP1, NUS1P3, LILRB3, API5, CRHR2, HR44, HINT1, TMEM161A, HSD17B11, FAM171A1, DAXX, VPS72, IFNA14, HFE,
RPN1, SH3BP5, ZNHIT2, DPH5, CDV3, BEX4, EPHA4, IL16, GRIN1, SLC25A46, DNAJC6, FBLN2, CDKN1C, DTNA, RBPMS, DMAC2L, ACTR2, ITIH4, YRDC, LRRC15, PSMD10, GAPDH, EPO, ARHGAP25, ADD3,
AAK1, FERMT2, ZNF232, FAM149B1, CEP57, CNOT7, GAS2, TUBB6, DDX3X, RFX5, EXOSC4, JPT2, PWP1, FKBP1A, TNPO2, ARMC9, ITGA2B, SHB, RECK, ACVR1, AKR7A3, COLQ, NUSAP1, ELAVL1, CFAP68,
FGA, LPGAT1, DCAF8, GOLPH3, GUF1, EXOSC2, IRF5, CYTH1, ATXN1, ARID5B, STAT5B, GPR137, NOS3, ATXN3, CDC42EP2, FBXO28, H3C8, BAHCC1, PRR16, PRR15L, CUL9, ALX3, FBXO42, HAVCR1, EVI2B,
AK4, NIPSNAP1, CD6
